Organism: Homo sapiens
Source: Enrichr library RNAseq Automatic GEO Signatures Human
Set type: genes differentially expressed between conditions of a GEO RNA-seq study

Up-regulated or higher (250):
SRSF6, WDR73, NPHP3, NNAT, THTPA, GIGYF1, BRD9, AFG3L1P, STAG3, PNISR, RELCH, RIMKLB, HSD17B2, RBM33, TCEANC2, LUC7L3, ENDOV, CEP95, TTC34, AP000769.1, ACIN1, PHB1P9, TRMU, LINC01347, ZNF558,
CCDC85C, CAPRIN2, WDR19, GK5, GOLGA2P5, SLC2A11, CAPS, DMTF1, NISCH, EWSR1, SLC35E3, ZNF224, CELF1, PNN, ZNF37BP, RP11-15G8.1, RAB11FIP1P1, COQ6, TIGD1, RPL32P3, RSKR, STAG3L5P, UBE2G2, CPSF7, MRPS17P1,
NBPF11, CYP2R1, IL11RA, ADGB, MASP2, LUC7L, RBM6, TRIM52, RPAIN, MYEF2, LTB4R2, CCNL2, VAMP1, ZBTB8B, DSTNP1, CCDC14, CCDC183, GOLGA8B, SGSM2, AHSA2P, AL136097.1, RP11-949J7.8, DDX5, WASH5P, MLLT11,
PEX1, FAM156A, MRNIP, SRSF5, PMS2P3, TUBGCP6, FAM193B, LENG8, HNRNPDL, TVP23A, PGBD4, RAD9B, PPP1R3E, TSSK3, IFT122, CCNL1, INTU, TRMT10B, CREBZF, AMY2B, HTN1, CSPG4P12, CRYZL1, NKTR, CEP89,
ZNF471, BRD8, NFATC2IP, ANO8, ERVK3-1, STX16-NPEPL1, ANKZF1, STAG3L2, GOLGA8R, DUSP8P5, ZNF445, ABCA9, FAM219B, B4GALNT2, MZF1, DNHD1, SRSF11, ZNF789, TTC14, CYP3A5, TMEM220, ACCS, RP11-632K20.7, EZH1, SPPL2B,
RABL2A, ZSCAN30, DDX39B, DNAH1, ZNF169, RYR3, MRI1, AP1G2, DDX50P1, PLA2G6, POFUT2, HYPK, VMAC, STK36, EBLN2, STAG3L3, IKBKB, SGSH, RP4-682C21.2, TUBG2, PLEKHM1P1, AC024560.3, CACNB2, L3MBTL1, SLC25A45,
RNPC3, ZNF354B, DMAP1, HEMK1, MYSM1, THBS3, CAPS2, CARD14, SF3B1, PPIEL, FNBP4, C2orf92, EXOSC2, CCDC57, CLK4, RP11-345P4.6, PROSER3, CIRBP, ANKRD36, TTLL3, ZNF606, NEIL1, ZBTB16, ZBTB40, ZNF767P,
ACAD11, MRPS31P5, GOLGA6L9, DDX17, ZNF548, SEPTIN7P2, RP11-188C12.2, MORC4, OGT, FUS, NSUN5P1, RP11-384K6.6, ACAD8, SEMA4G, OTUD3, RP4-800G7.2, TMEM45A, POLG2, MAPK8IP3, MST1, PGCKA1, AL590235.1, NOPCHAP1, BTAF1, C15orf62,
ZNF554, RBM25, HOOK2, SFSWAP, AC093838.4, EGFL8, DLEC1, ASTN2, PAPLN, CXorf65, NLRP1, GAPDHS, SRRM2, HNRNPH1, EPM2AIP1, MAP3K12, ZNF514, STIMATE-MUSTN1, WDR27, AP000347.2, ENOSF1, ZMIZ2, SCAND2P, PAN2, SEC61A2,
UBE2FP3, DYNC1LI2, AKAP17A, PAM16, PLCH2, PIGL, SUGP2, SNRNP70, MRPS25, NRIP2, JMJD7-PLA2G4B, FYRD1, SEC31B, RBM5, CTAGE7P, GSTO2, RBP5, SFI1, RP11-274B21.1, ARGLU1, RP11-419C5.2, RP11-574K11.31, TSC1, ZNF397, LHX4

Down-regulated or lower (250):
ABHD6, ABRACL, AC024592.12, ACTR10, ACTR3, AP2S1, ARCN1, ARF1, ARF6, ARHGAP18, ARL4D, ARL6IP5, ARL8B, ASPHD2, ATF1, ATF3, ATG3, ATG5, ATP5F1B, ATP5PB, ATP6V0E1, ATP6V1E1, ATP6V1G1, ATP6V1H, B2M,
BABAM2, BCL7B, BLVRA, BST2, C1GALT1C1, C1QA, C2, C3orf38, C5orf15, CACYBP, CAPZB, CASP7, CBR1, CCT5, CD180, CDK14, CDK5, CGAS, CHMP2B, CHMP4B, CIAO2A, CLTA, CNBP, COA6, COPZ1,
COX7A2L, COXFA4, CSK, DEGS1, DERA, DNAJA1, DNAJA2, DNASE2, DPH3, DR1, DRAP1, DYNC1I2, DYNLL1, ECHDC1, EIF4EBP2, EIF4H, ELAVL1, EMC7, EMC8, ERP44, FAM89B, FBXO6, FDFT1, FUNDC2, GDI2,
GET3, GHITM, GIMAP4, GNB1, GNG5, GOLPH3, GON7, GPN3, GTF2A2, GTF2B, GTF2E2, HCCS, HIGD1A, HNRNPC, HNRNPK, HOXB7, HPRT1, HSP90AA1, HSPA8, HTATIP2, IER5, IFITM1, IGBP1, ING1, INSIG1,
ITFG1, KARS1, KCMF1, LACTB, LMBRD1, LSM10, LSM12, LTAP1, LYSMD2, M6PR, MAFB, MAIP1, MAPRE1, MAT2B, ME2, MED20, MICB, MICU1, MMADHC, MMGT1, MORF4L1, MRPL36, MRPL44, MT2A, MYOF,
NAT1, NDUFB5, NGRN, NIPA2, NSF, NSL1, OAS1, PCBP1, PCDHGC3, PCMT1, PDCD10, PDCD1LG2, PDE6D, PFDN1, PGAM1, PIK3AP1, PLAAT4, PLAC8, PLPBP, POMP, PPP1CA, PPP2CA, PPP6C, PRDX1, PSMA2,
PSMA4, PSMA5, PSMA6, PSME1, PSMG2, PTGES3, PTMA, PTPRO, RAB10, RAB2A, RAB4A, RAB6A, RAB8A, RAD23B, RAMAC, RCAN1, REEP5, RHEB, RHOA, RIPK2, RNF122, RPS15A, RPS29, RRAGC, RRAS,
RTP4, SCAMP2, SCARB2, SCIMP, SDHB, SDHD, SEC11A, SELENOF, SIX3, SLBP, SLC12A8, SLC25A5, SLC61A1, SLC9A9, SMAP1, SMCO4, SMOC2, SMS, SNRNP40, SNRPB2, SNTB1, SNX12, SOWAHD, SPG21, STAU1,
STIP1, STK24, STRAP, SUMO1, SUMO2, SUSD5, SZRD1, TARS1, TBC1D1, TENT5A, TGM2, THAP1, TIGAR, TINF2, TLNRD1, TMBIM6, TMEM11, TMEM59, TMEM60, TMEM9B, TMSB4X, TMX1, TOR1A, TOX2, TPM3,
TRIM69, TXNDC12, TXNL1, UBE2D2, UBE2E1, UBE2L3, UBE2L6, UQCRFS1, USP39, VAMP5, VBP1, VDAC1, VDAC2, VTA1, VTI1B, WARS1, WSB2, XRCC4, XRCC5, YTHDF2, YWHAE, YWHAH, ZNF143, ZNF672, ZNRF2

Gene list: Ebola Survivors Healthy Donors GSE143549 1
Study: GSE143549
